CPC003 HA1E 24H-metaxalone-10.0
Homo sapiens, Enrichr library LINCS L1000 Chem Pert

Set type: genes differentially expressed after treatment with a drug or compound
Resource: https://clue.io/

Up-regulated or higher (94):
ABCB6 ACTL7A ALDOA AOX1 ARSD ATP1B1 BCL6 CAST CLCNKB CLEC1B CMAS CPD CTNNAL1 CYP1A2 CYP2E1 DNMT1 DUSP11 FOXM1 GGCX H2BC8 HUNK HUS1 IFNAR1 IFT122 IGHM
IGHMBP2 IL16 IMPG1 INO80B IPO7 KARS1 KCNA2 KCNS1 KDM4A KLHL26 KRT5 LAMP2 LDLRAP1 LGR4 LMO4 MAB21L1 MEAK7 MOG NPAS2 NPHS1 NPM1 NPRL3 NR4A2 NRXN2 OASL
OSBPL7 P2RY13 PCNA PEA15 PID1 PKLR PLEKHH3 PLXNB2 PNMA2 PPP3R1 PRPF18 PSMD10 PTMA RB1 RBKS RPAIN RTN3 SFRP1 SIGLEC8 SNX11 SOS2 SPICE1 SPIDR SYNRG TAF4
TAFAZZIN TAPBPL TBC1D1 TCP10L3 TCTN1 TDRD3 TIMP3 TJAP1 UBR7 WASHC3 WFDC8 YRDC ZNF33B ZNF783 ZNF787 ZNF79 ZNHIT2 ZNHIT3 ZNHIT6

Down-regulated or lower (53):
RRN3 COG4 GRTP1 C6orf62 PPP1R17 ADCY2 CGREF1 BABAM2 AGBL2 BUB1 CEP97 CLDN7 GNAS EPB41L2 REX1BD CPS1-IT1 CEP85 ARL4C DCP1A ARSL CCDC33 CSPG4 KDELR2 H2AC11 DPY19L2P2
ATG3 PLEKHM1 HCG4 DNPH1 BAHD1 FSTL3 ABHD5 FAM222B BLOC1S1 DHRS12 PRB1 RFC5 CACFD1 CYP2A7 BLNK BRD4 CSH1 ADGRB1 CDH2 LYRM1 HLA-DOA CACNB1 ESRP2 BAX CENPM
DDX10 KNOP1 COMMD4
